Organism: Homo sapiens
Source: Harmonizome dataset NIBR DRUG-seq U2OS MoA Box Gene Expression Profiles (part 1 of 2)
Set type: drug perturbation
Association: gene-drug perturbation associations by differential expression of gene following drug perturbation
Measurement: gene expression by RNA-seq

Increased expression (567):
EGR4 RPS2 RPLP1 TMSB10 TIMP1 RPLP2 RPL12 RPS20 IER2 SERF2 TMBIM6 VIM RPL9 GPBAR1 NBEAL1 RPS24 TMA7 FTH1 SELENOW PFN1 OCIAD2 NME1-NME2 S100A10 RNASEH2A RPS6
EEF1B2 COTL1 GNAS RPL7 FKBP1A PPP1R14B RPS21 SLC25A39 RPS12 TUBA1B RANBP1 NME2 RPS3A MDH2 RPSA TPT1 DUSP2 SH3BGRL3 MTCH1 RPS27A RPL38 RSL24D1 CD59 B2M RPS13
ANXA2 RPL22 RPL19 UBA52 FTL TMED10 MYL12B GSTP1 RPL32 YBX1 POTEF SLC25A21 RACK1 CDK2AP1 TGM2 RPL26 PDIA6 RPL4 RPS4X RPL27A AHCY TUBA1A CTSB IER3 ITGB5
DNPEP DISP3 PRDX5 RPL37 SPARC COX6B1 PEA15 YBX3 RPL27 BTN3A3 EIF1 TYMS ATP5F1B ARPC2 RPL31 RPL35 ATP5F1E RPS23 RPL3 ACTG1 PCBP2 ARC B4GALT2 TAF10 PFDN5
HSBP1 RPS11 C12orf75 MZT2B PEBP1 KDELR2 RHOA PRELID1 LDHB NPC2 TAGLN TPM2 PSMD2 HEBP2 FOS HSP90AA1 RPLP0 ELOB SPCS1 EEF1A1 OST4 ARPC1B BRK1 EI24 NME1
NDUFS5 BOLA3 DDOST UQCRQ SLC25A5 CALM3 LSM5 COXFA4 COX5A ATRAID RCN1 RPL23A CAV1 HRNR TXN2 RPL15 PABPC1 EEF1D AXL NR4A2 TMEM147 EIF3L GHITM EIF3K IRAK1
DBI RNASE1 S100A11 MMP9 RPL39 EIF4G2 SERPINA1 HMGA1 LSM4 COX6C COX4I1 CAP1 NDUFAB1 CSDE1 LAMTOR1 PSMB4 CD63 EEF1G RPS8 PABPC4 OLA1 CD44 PDIA3 PSMB3 FN1
PGK1 TEX261 PPIA PPIB FLII MPV17 ARF4 CAPN2 MMP3 CD68 KISS1 VOPP1 RPN2 IFITM2 HNRNPH1 LTAP1 C11orf96 COX6A1 NDUFC2 CLIC1 RPL10A RPL13A RTN4 ANXA1 MT2A
CNIH1 OSTC RPL14 TMEM14B MYO5B RPS15 JSRP1 NDUFB2 PCLO TAGLN2 PFDN2 XAGE1A UBL5 CYB5R3 CAVIN1 RPL29 CIAO2A CD9 S100A2 AKR1B1 RPL6 RBM3 GGH TOMM7 TXNL4A
UFD1 NME4 UBE2E3 POLR2G SLC39A14 SOD1 RPS9 VTI1B RPL11 BANF1 RPS29 SSR4 PYCR1 S100A6 NACA EIF5AL1 SNF8 SLC25A3 CYTL1 TUSC3 TFE3 DMKN PARVA CDC42 ATP5PF
EIF3F MYL12A PSME2 MZT2A RPS19 UQCRH NUTF2 ATP5ME C5orf46 CTSC SCG5 CD46 MYL9 VEGFB PRDX3 CALM1 TMEM248 ZFP36 COX7A2L CD99 FAU MCFD2 GTF3C6 MTPN NDUFC1
TMEM14C EGR1 ATP5PB LY6E CHCHD2 GLTP SNX3 SNRPD2 QSOX1 BACE2 RPL28 IGFBP7 GANAB BEST1 BAG1 MMP10 MAP3K13 SUMO2 RNF11 LEPROT CTTN POMGNT1 TAX1BP3 MTCH2 RAB4A
RPS18 ZDHHC2 THBS1 RFTN1 FURIN CCNI TMEM230 AGPAT1 PAGE2B PTTG1IP RPL30 RNF7 RFLNB CLTB DNAJC25-GNG10 RNLS LRRC75A PCNP FKBP3 ATP5MC2 RPS17 RPL23 GMFG PPA1 COPS8
DGUOK YWHAB DHCR24 CCT6A DUS1L COX17 INPP5A CERS2 NDUFA1 ECHS1 NHSL2 GUK1 TMEM167A FGF1 HSPE1 ATP5MF-PTCD1 DCTD GNB1 RYK ANXA5 ZCRB1 SET HSP90B1 LSM3 LIMK2
MT1H SELENOH MSN SARAF TXNDC5 SERPINE2 HLA-B KPNA4 CANX SRGN CIB2 PRDX4 PXDN AOX1 NTAN1 DSTN RAI1 UFC1 P4HB SKP1 FRMD6 GINM1 MOSPD3 GPR137B PPIC
SIGMAR1 SLC41A3 NDUFA12 AP3S1 TWF1 SPTBN1 RPL35A RRAD PYURF SHC1 LTB CRIM1 AK1 MAZ RPL8 GNG11 MYL6B SEPTIN2 PPP1CB ABLIM3 TM7SF3 MFSD2B PDZD11 RAB13 C1QL1
ASPH GPN1 BSG MIF4GD CMTM6 PLP2 CCZ1B RCAN2 PSMA7 PHLDA2 WSB2 NCKAP1 RPS10 CNPY2 APH1A EIF3C PLOD2 TMED3 RCN3 PDLIM5 SH3BGRL CTSZ CAPZB TYW3 ADD3
COLGALT1 C18orf32 SPAG1 PNPO HDGF TMED4 CUTA UBE2V1 TRAM1 ABHD14B GABARAPL2 SAE1 RAMP2 OCIAD1 TRMT112 GLO1 GPX4 GLIPR1 PDPN CT45A5 TXNDC17 SEC22B PPT1 TMEM54 FKBP1C
KDELR1 HIGD1A ETFA DRC8 RPS6KA4 ELOC TRNP1 SVIP NEURL2 YWHAE WDR1 OSBP2 NUDT3 HMGN1 ZNF695 FSTL1 CAMTA1 MFAP5 HBS1L ATP6V1D ATP6AP2 UBXN6 RPIA COL4A1 ITM2B
FAM43A LARP6 NPTN LAPTM5 AKT2 S100A9 SRP9 ADGRG6 BORCS7 TNF TLE5 CCT8 SIPA1L3 BCAP31 ST6GALNAC4 AGBL5 NQO1 RPL41 MAD2L1 GTSF1 YWHAZ ARPP19 FAM120A TAF6 AKT1
RWDD1 SRP72 CYFIP1 UGDH VBP1 ZMIZ2 COMMD6 PARP6 VAT1 SFXN1 NDUFB5 GNG4 SNRPF GTF3A CENPN NDUFB8 KCNH8 TENM2 LGALS3 CD81 MRPL33 TIE1 ACTN4 RPL36 VSTM1
ITM2C NUDT21 SEC11C GTF2A2 LETMD1 COL4A2 CERS6 MCUR1 ARPC1A RPL18A FOXM1 SELENOF PIGN ZNF219 KIAA1191 ATP6V1G1 PTN KLHL5 WDR83OS ADAM9 HDAC9 PAGE2 TMEM258 BECN1 TMED2
PSMA3 HIKESHI ATP5F1C KYAT3 RPL26L1 MOB3B VDAC1 RAB1B ARPC4-TTLL3 A2M FBXO17 HINT1 CDC50A SPCS3 TSPAN3 IPO4 MMP1

Decreased expression (3872):
MRPL14, POP7, CDCA4, DHRS2, DNAJB1, TUBB4B, ID1, JPT1, TRIP6, GPRC5A, REXO2, PSMG3, SPPL2A, PHLDA3, HSPA1A, UBC, MRFAP1, RNASE3, METRNL, UBE2C, MED6, PDXK, TMEM11, JMJD6, FHL2,
DNAJA1, KRT10, RAP2B, CCAR2, ATG101, ZNF593, UBE2J2, SRRM5, PUF60, MID1IP1, MRPL30, LUZP1, NNMT, SDF2L1, PRMT2IP, RTCB, AURKB, SDHAF2, TMEM223, PLK2, MGME1, SRSF5, NSDHL, MED27, MCM3,
MEPCE, THAP11, ID3, SMARCD2, HDDC3, BRD2, DTYMK, NUP62, UBALD2, AAMP, HSPA8, ZCCHC3, PARP2, HAUS8, EIF5, MAGEF1, CSNK1D, SETD1A, APOLD1, SLC38A2, FADD, TSC22D1, PSRC1, EZHIP, RBM10,
CDT1, ARFIP2, SAC3D1, ARFGAP1, MRPS34, RBM5, DEPP1, COA3, SRSF3, SDHAF1, CLTA, CYTH1, PRAME, CASP3, LSM10, FES, EDN2, PELO, RRP36, WDR73, DNTTIP1, RARA, NXT1, ZBTB5, BCAR1,
SIRT7, MYEOV, CCDC137, PCBP1, MRPS17, SCAND1, TMEM138, RBM38, COMMD5, BRI3BP, UBXN1, MVK, WDR82, TRIM27, HACL2, CARHSP1, HERPUD1, DDB2, FLYWCH1, SCO2, PSMB5, MRPL36, VPS28, PPY, ZMYND19,
CYB561D2, DDX56, TMEM41A, KCTD14, C14orf119, TRO, E4F1, CDC20, STRADA, TUBB, ZNFX1, NAT10, CSTF1, KEAP1, XBP1, PRPSAP1, RNF34, GTPBP2, APPBP2, LUC7L3, ASB1, RUNX1, SMIM12, TPGS1, CDCA8,
NAPRT, MRPS11, CCDC102A, EXOSC7, CDC6, OXLD1, MARCKSL1, PIP4P1, DCTPP1, WDR6, BOLA1, WHR1, HEXIM1, ASB6, SON, ELOF1, SLC61A1, PRCC, MRPS18B, MOV10, TENT5B, LUC7L, IP6K2, ZNF609, AMOTL1,
TNFRSF1A, NFKBIE, ZNF787, KIF20A, GORASP2, RGS12, MAP1S, RNPS1, PACSIN3, TNFRSF12A, SERPINB6, DOLPP1, CDPF1, ZNF346, CLDN4, MRPS18A, TGIF1, ADRM1, ARHGEF19, SAP130, CSTF2T, FAAP24, RIPK1, CCDC97, NRBP1,
MRPL20, CDCA3, KIF2C, HPS4, DAGLB, ACTR5, RUFY1, NOL12, MAP7D1, KHDRBS1, CDC42EP3, MRPL9, UBE2I, CCN2, YLPM1, MRPL43, DENND10, TANK, SAFB, PPM1G, TRUB2, CARD10, USP7, APEX1, BMP4,
KAT8, OSMR, ZNF71, POLDIP3, SNAPC2, KRT80, KRTAP2-3, POLR3D, RAD51, ALDH1B1, EIF6, TIMM10B, CDC42EP4, RIOX1, ITGA5, DCBLD1, ANKRD13D, FOXD1, BANP, RAB1A, DSN1, GINS2, RPP25L, TRAIP, TTI1,
LMNA, UBAP2L, LCAT, STK11IP, IP6K1, COLEC12, ZNF581, AAR2, ROCK2, ZNF706, PATZ1, MYC, RABIF, DUSP12, POLD4, ARFRP1, VAPB, SYVN1, EXO5, AP5B1, GSDMD, KNOP1, RING1, PRKD2, OGFR,
MRPL17, ZFP64, CHMP6, CANT1, JUN, DUS2, PROSER2, BLCAP, DOK1, BRF2, AURKA, PHF13, CENPF, PEX39, NUDC, GPATCH4, AP1G1, RSL1D1, IFFO2, C12orf43, RGS3, MRPL57, FAM193B, EXOSC6, PPP2CA,
RNF115, HNRNPF, ADCK2, POLA2, ORMDL3, COA7, MICALL2, SF3B4, POP5, RHOB, EDC3, HSPB1, CREBBP, STIL, CDCA2, KRT15, ZNHIT6, SIRAL2, RAB40C, SLC25A28, CHMP7, PMM1, DYNLL1, GEMIN4, ANAPC7,
UCK2, ABCF3, PPP4R3A, DNAJC11, SURF6, NTHL1, SNRNP70, MOGS, RTL10, PAFAH1B3, COMMD3, PHAX, DCUN1D5, SPOUT1, SNRPA, SF3B5, HYLS1, PLEKHG3, ZKSCAN5, MRPL55, SRSF4, NTMT1, MAST3, MED8, DTL,
PCIF1, TARDBP, WDR55, HBEGF, RBBP6, GPANK1, HJURP, STX18, SPTLC2, UMPS, NPRL2, RRP1B, MSRB1, EEFSEC, SELENOO, TRIM26, HNRNPD, HMOX1, TMEM177, TRIB3, ABHD11, THAP7, MRPL12, NECTIN2, NACC2,
TSLIG3A, CCNE1, PTRH2, TUBG1, PJA1, GLI2, STRIP1, MRPL41, RETREG3, GET4, POLR2A, N4BP1, ASXL1, CCDC12, MSH6, MIIP, PRPF6, C1QTNF2, XPC, EHD1, URGCP-MRPS24, MAPK1IP1L, FAM53C, TOR1AIP2, PDCD10,
SIL1, DUS3L, TRIAP1, WRAP53, PHETA1, MOCS3, DYNC1LI1, WDR74, VMA12, GTF3C5, TMUB2, CCNL2, RNF8, DMAC1, EFNA4, TRIM28, C8orf58, MAPK14, CNPPD1, CIAO1, MEA1, CFAP20, AEN, SRSF7, DHODH,
PLEKHG2, RPL36AL, BORCS8, CHAC1, PWP2, SPATA2, DDIT3, DYNLL2, IRS1, ARMC7, MRPL58, NDEL1, DTNBP1, SNX21, GATAD1, TMEM97, TOMM70, HIF1AN, TMEM115, DDX54, TACC3, IMPA2, SPSB2, MYPOP, TRIM3,
SMARCB1, ZNF281, TFIP11, SOX9, AMDHD2, NUP214, KIF7, DAXX, CXXC1, ANKRD52, GNB5, MRPS26, PLCXD1, MAGED1, SLC7A6, SESN2, APEX2, UQCC3, PRPF4, DIPK1B, HEMK1, DDX27, FAM174C, HSPBP1, ZNF3,
VANGL1, KNSTRN, PPP1R10, CHCHD1, KHNYN, WASHC1, ZNF446, NOB1, GADD45A, CBX4, FAM50A, CEBPB, HMGCL, FLYWCH2, GLI4, TTLL4, NSUN5, LONP1, GABPB1, TAF11, JAGN1, SNX8, TSEN54, GNG5, ZFAND5,
BCL2L12, RMND1, RTN4R, RTF2, RNF216, C5orf24, SLC25A44, ARID5A, TCF15, WIPF2, DNAJC5, ACOT4, RPP21, NES, OTULIN, WDR18, DLC1, IGBP1, NIFK, TCHP, AHSA1, AP1G2, TEDC2, MCL1, SP3,
PAF1, CD2BP2, JUND, GADD45B, POGZ, TRIM56, BRD3, ZNF16, FBXL18, METTL23, ZNF263, PPIL2, WDR5, HSD17B4, OVCA2, RMP64, CENPM, NDE1, C19orf25, IL17RA, PGF, SFI1, PABPC1L, DOHH, TBL3,
SPAG5, MRPL54, MDN1, TLE3, ATG7, RBM4B, CDC34, ZNF7, MOB2, TIMM44, BYSL, EIF4A3, MAGEA1, HPS6, IER5, TUBA4A, PCED1A, TUBB2B, ELP3, FAM32A, PMEPA1, RNASE7, CBX2, SETDB1, L3MBTL2,
PXDC1, AMIGO2, RASSF7, TPX2, GJD3, C1orf35, HS6ST1, CTDP1, TRIP10, TFPT, NAIF1, NME6, SEC13, TNIP2, RNF4, NEDD4L, PGRMC2, EEF1A2, ALKBH7, CITED2, CSK, HRCT1, PRAG1, RBM4, PDZD2,
CTCF, IFT46, TPST1, SPATA33, NELFA, BET1L, PPIE, SLC4A11, MIER2, NADK2, SERPINB1, RECQL4, CCNO, FBXW9, TUBB4A, MED19, FUS, RNF135, COQ9, AFG3L2, RRP8, LSG1, GGA3, RBMXL1, CKAP5,
SLC52A2, BCL11A, MIOS, MRTFA, HDGFL2, ZNF579, ABTB1, TRIM16, RPS14, ZSCAN2, FAM120B, ARID1A, NIF3L1, RAB7B, IRGQ, MRPL16, CEBPD, ZNF791, DUSP11, FEN1, SETX, PRKRIP1, SPACA6, KRT75, CLK3,
ZNRD2, PLK3, TPRN, MAD2L1BP, IFT38, PDLIM7, SNW1, POC1A, SUGP2, SLC12A4, SUV39H1, PIGC, ATAD5, KIFC2, QTGAL, SUOX, ISG20L2, TMEM201, ATG4D, FOSL2, NPPC, LAMTOR4, IST1, SNX5, ZC3H14,
NDUFS2, FIZ1, FDXR, KLHL25, DLGAP4, POM121, PANK4, DCAF8, NR1D1, SEMA4C, CEBPG, RAB3GAP1, RECQL5, CNOT10, PISD, MAP3K11, MPLKIP, TNFAIP1, DDX3X, COG1, KANK2, RPL18, SHMT1, PDGFA, CCDC127,
CCT7, ELAC2, CYREN, PPP1R9B, MED20, BTF3L4, ZNF207, PCK2, RAB11FIP5, HDAC7, MN1, ALKBH4, PPIF, DYRK2, CSTF3, RBM14-RBM4, VPS25, SDR39U1, TRIM5, PIM3, TRAPPC1, TTC9C, TP53BP1, QRICH1, MIA3,
JMJD4, FANCE, GRPEL2, NR1H3, FAM120C, DGAT2, PIAS1, WDR33, ARF6, MRPS23, SERTAD1, MUL1, PRPF31, NXF1, RNPEPL1, TAF7, FDFT1, YDJC, GPN2, COL16A1, LAYN, SNRPB, TUBB6, RNF31, TREX1,
SLC39A11, SALL2, NR2F6, HAX1, ZNF410, NEDD9, NAT14, BAIAP2, BCAT2, BCL10, TRMT10C, HSPA1B, DEDD2, ERH, USP32, KDM5A, NCOA5, TOP2B, FASTKD4, PSMD13, ADNP2, DCUN1D2, UBALD1, PDSS1, RHPN1,
GNB1L, FKBPL, UQCC2, KMT2B, TMEM186, HMGCR, ZFYVE1, PHETA2, TIMM17A, EMC6, RHPN2, RANBP9, FAM114A1, LFNG, PLEKHF1, MRM2, CCNA2, NPIPB5, KAT7, KIFC1, KBTBD4, DHRS4, AXIN1, MELK, WNT6,
NFIL3, RRM2, UBE2Z, SLC12A7, NUBP2, RSAD1, CYP26B1, TUT4, SGF29, SMAD6, ABCF1, ATRIP, MBLAC1, C6orf136, KRIT1, C1orf216, SNUPN, SDF2, TLK2, MEF2D, CRYBG2, THTPA, CKAP2L, MRPL34, LIN9,
INTS14, VPS72, TULP3, TEF, NKAPD1, NUDT16, OTUD3, RXRB, PTPN21, GPKOW, ACSL3, C11orf68, ZBED8L, JRK, PKNOX1, KIAA0232, ISOC2, HMGXB3, CDK9, KREMEN2, ZMIZ1, SS18, RAB27A, HOXA11, ZBTB42,
DAB2, MFAP1, RRP7A, LRRC47, C15orf40, INPP5F, PPP1R8, TFG, RAB11FIP4, BAG3, CCDC28B, RNF26, TERF2, SOX12, FAM193A, ARRB1, SLC25A25, SRP68, BOK, COQ10B, DNAJA2, ZNF276, CRKL, ZFP36L2, ZNF174,
NEK2, CDK13, SLC26A6, ELP5, TOE1, AIFM1, PSMD3, SYDE1, MBD1, RANGAP1, PPP1R13L, POLR3E, CSNK1G1, NRF1, USP9X, TXNL4B, ZDHHC24, DPF2, BUB3, TEX10, ZBED1, CHTF18, MAGEA11, RAD51D, NAGLU,
POU2F1, JARID2, TIPE1, MRPL44, CHMP1B, WDR46, TRADD, CPSF7, THG1L, PHF23, ASPHD2, NOP16, FAM185A, NRBF2, ESCO2, NCBP2AS2, LRRC14, EID2, PPRC1, NOL6, COASY, PYGO2, MED9, DIMT1, CYB5B,
GEMIN6, NEURL1B, TANC2, HOXC6, GATA4, SF3A1, KTI12, SLBP, UBAP2, IBA57, AURKC, TRMT2A, MIURF, EZH2, NOL11, CTNND1, BAK1, ABT1, TACO1, FBXO42, NBR1, GINS3, GORASP1, KLF16, STIP1,
DEPDC5, PTOV1, RAB11FIP1, PITPNB, BTRC, VAC14, ZNF749, ETF1, TMEM208, TLNRD1, RNF220, PXMP2, FZD5, TMEM203, CDCA5, GTF3C4, GFER, TMEM69, WBP1L, TBC1D10A, TNS1, GTF2IRD1, SYS1, SACK1G, ST3GAL2,
FAM20C, ADNP, C19orf73, MPP2, ZNF644, SDSL, ARL8A, CCNB2, NCAPH2, ZNF598, SYNPO, NR2C2AP, ST20-MTHFS, UTP11, LMCD1, PIK3R3, SUN2, POLR3A, PHGDH, INKA2, RBM22, PSMG2, RANBP3, CCDC22, TUBA3C,
UNC13D, MANBAL, ZNF526, RBMX, TBL2, CDK2AP2, NSMCE3, ATF7IP, DHX8, POLR3K, TEAD4, AKAP8, PDCL, USP4, RAB20, PDCD6IP, CFDP1, ALAD, PAFAH1B1, TUSC1, PRRX2, INTS5, NCAPD3, RNMT, PCNT,
CDIP1, TINF2, TTC23, HAGHL, PIF1, DMAP1, HOXC11, AVPI1, CRY2, RTF1, PQBP1, TEPSIN, NEDD8-MDP1, YJU2, ZC3H3, PFDN1, TLCD1, DNAJC30, RELT, SLC25A15, AJUBA, TCF25, ITPKC, VGLL4, LLPH,
CAMSAP1, TMEM60, MVB12A, SLC29A3, KCTD10, SF3A2, ZNF747, HIRIP3, FN3KRP, ARL4C, TRMT61A, EFNA1, TMEM37, PLAA, FTSJ3, C2orf42, ZBED4, TM2D2, RABGGTB, ARGLU1, RCE1, ANKRD16, TEDC1, FOXS1, UPF3A,
DTX2, DDX23, PNO1, JOSD1, PGP, GRWD1, PIDD1, RRBP1, SERPINH1, DHX30, DROSHA, INAFM1, NCOR2, LYSMD4, ZMYM3, E2F6, EIF1AD, BAG2, HMCES, SF3B3, TUBB2A, INTS4, CALCOCO2, EIF4E2, FOXF2,
CMAS, RRS1, MAT2A, APH1B, MYH10, SMTN, STARD8, PNRC2, CHTOP, USP5, FOSL1, MIB2, NLRP2B, DHX57, ENC1, PEF1, RMI2, RBM8A, RETREG2, MTG1, FARSA, CDC27, ZFYVE21, MCM10, TP53INP1,
RPRD1B, COG4, BLOC1S4, TSSC4, SH3D19, PARN, FTO, HOXC10, PNMA1, MICAL3, ZNF584, DGKD, AP4B1, ZNF668, CYBC1, LRRC42, MRPL15, ALS2, PRR14L, SERTAD2, MAEA, WASHC2A, TBP, TJAP1, THAP4,
ARHGEF7, BCLAF1, USP19, TYSND1, MFSD2A, SLC31A1, RPS27L, KIF23, UTP18, CYTH2, CCDC167, CISD3, TRIM8, LDB2, TRIM35, XRCC1, PHF5A, TCF7L2, RAPGEF2, SHFL, COQ6, GRIPAP1, CACNB1, SH3RF2, KIF1B,
AUNIP, GCC1, AFTPH, ELP6, CIAO3, NELFE, MAPK12, TMEM79, SLC20A2, PUS1, MRNIP, SFSWAP, GLYCTK, LRRC41, TP53I13, DCAF4, HMOX2, RNF169, C19orf81, ZNF667, TUBGCP4, PWWP3A, PRKCZ, TP53RK, SPIN3,
MUS81, NFKBIL1, ULK1, SLC1A4, YTHDF1, ZSCAN29, DIS3L2, BORCS5, FANCF, CCS, ZNF239, MRPS2, MB21D2, SNX2, SPAG7, ANTKMT, USP20, STX5, GLIS2, SSNA1, RNF25, CXXC5, MKI67, PTRH1, AIFM2,
TCP11L1, SMIM29, GPR162, CWC27, SLC29A2, TUFT1, NRAS, RELA, TGFB2, MAGED4, CCNF, RBM15B, VEZF1, ELFN1, PTCD1, KRI1, VPS37C, DGKA, FNBP4, NR2F2, COIL, WDR62, MRPL38, C17orf58, MMP24,
NECTIN4, NFRKB, ASCC1, USP30, CLUH, MED10, RHNO1, MSMO1, FHOD1, ZC3H11A, IWS1, INPP5J, EXOSC4, FUNDC1, HSD17B7, PILRA, CCDC174, NIT1, MPP3, DENR, RNF139, CMC1, AKIRIN2, MLF2, SYNGR2,
GLI3, MCRS1, TBCC, DOK7, MRM3, PHF20, CCNB1, ATP1B1, TP53BP2, POMT1, ALG2, DCP1A, DDX51, IFNGR1, MPST, LMTK2, KDM5C, NDUFV3, MARK4, FBXO44, RANBP10, WFS1, DRC10, WNT11, FBXO2,
ATN1, CDAN1, CCDC107, TIMM8A, ZPR1, HILPDA, SPATA2L, UBAP1, ZSCAN18, FJX1, UPP1, SNRPC, DDX5, VPS33B, BRIX1, EMP2, PES1, LAGE3, DCLRE1B, YWHAH, ARFGAP2, ZSCAN32, HMGXB4, DHRS7B, KIF18B,
ZNF707, CBX8, MED24, POLD3, NUDT2, SHB, TAF15, NSUN4, ERC1, LMNB2, TRAPPC3, THAP3, MBD4, FBXO5, ING4, MPHOSPH10, SMUG1, SPSB3, NUP42, RBM18, SBNO2, CCDC85B, TMEM63A, EHMT1, APBA3,
ARHGEF17, CHKA, ADO, DPH3, TUBD1, ZNF12, C20orf96, ZNF672, ATMIN, NSMCE1, IGSF9, GSK3B, IRF3, AMMECR1L, RBCK1, DAPK3, NFKBIA, TICRR, TP53I3, HSH2D, TMEM250, ZNF316, FANCG, MRPS9, MRPS5,
DEDD, SCYL1, GMCL1, POMGNT2, RDH13, KDM4B, RFX5, ARHGEF39, ARHGEF12, APOL1, PUM2, RBBP5, BRCA1, RAD54L, PSMD7, LIN7B, SEZ6L2, TP73, ARMC8, WLS, NDC80, PACSIN2, RUNX2, DDI2, NUB1,
RUVBL2, HAUS5, CSTF2, DDA1, C6orf47, SPRYD4, VCP, TACR1, CWC25, INTS9, ING5, SF3A3, ABCC5, GBA2, NCAPH, ZBTB17, ARMCX3, SEMA3B, VAMP1, CPTP, RBM6, PER1, MPHOSPH6, MOB3A, BRICD5,
JADE1, AP5S1, PRPF38A, REXO5, COG5, NPR2, TMEM51, NDUFB10, NRSN2, SDR42E1, MICALL1, NAT9, PLEKHM1, TIAM2, PDLIM1, CASKIN2, C1orf21, SLC3A2, CCDC134, PAAF1, RBM48, KIF11, TBC1D25, PIGBOS1, GMPPB,
TSKU, MALSU1, GPATCH11, PLXNA3, IL18, DCP1B, ORAI1, SLC35C1, SPECC1L, RNF166, POLR2D, PRKAB1, ERCC6L2, MRPL49, NAE1, CALM2, TMED1, CSRNP2, DNAJC21, SNAP47, ARRDC1, CKS2, CENPL, CHCHD5, BRMS1L,
TSEN34, CIAPIN1, KLC3, KCTD21, UBIAD1, TADA2B, NABP1, ARG2, TSR1, MKRN1, REEP4, ARSI, BLVRB, COMMD4, CEP72, KBTBD2, DNMBP, KCTD2, UQCRFS1, ZNF335, BAHD1, DDIT4, KIF22, UBAC1, SLC39A3,
COQ5, PLK1, CRYGS, NAB2, TSPYL2, PPHLN1, OBSL1, ZNF623, UBE2O, EPB41, EMILIN2, RPUSD3, SEC62, ANKRD11, TIMM9, RAB32, TUBGCP6, KMT2E, NUP54, CORO7-PAM16, RRAGA, MIGA2, ZCCHC17, MIEF2, BTBD7,
YEATS2, FBXL3, SMG9, PRRC1, SERBP1, MRPL52, PPP4R2, MLLT1, HSPB8, RLIM, NAA40, TMCC1, CDK11A, GOLGA2, CDC25A, TRIM11, MOK, FOXP1, SCAMP3, NMNAT1, LDLRAP1, TUT1, ARIH2, EXOC3, SNRNP35,
ZNF580, SRPK2, KLHDC4, BSDC1, DUSP14, DDX55, CNKSR3, MAP3K6, SV2A, MRE11, CHAF1B, DDAH2, ACOT1, C15orf61, MXD3, CHD4, AP5Z1, ACSF2, MRPL10, TRMU, PEX16, SLK, PPP2R2A, UBTF, WSB1,
ST3GAL4, GIGYF1, GOLGB1, VPS18, ZBED5, EXOSC10, STK36, MROH6, MAPK7, EIF2S1, SLC30A3, DERL2, CSNK2A2, APBB3, PYM1, GINS1, FLRT2, AARS2, ACOT13, ITGA7, SENP6, IFI27L1, DDX24, ATG2A, MAFG,
EIF2AK4, ZNF740, CRELD1, GID8, PIP5K1A, BTN2A1, MON1A, POLR1A, ATAD2, FANCA, MAP3K4, YIPF5, SLC6A9, PLXNB2, HTR1D, CDKN2D, BIN3, MCM7, PRR5, ANKRD54, CHIC2, SETD2, ARHGEF10L, MAGED4B, UAP1L1,
BMS1, RNF187, MTFR2, YPEL5, RNASEH2C, IFT22, STK38, FAM229A, LRRC3, MAT2B, ANKRD23, CUL1, PHRF1, ATXN2, ZFPL1, MSX1, WEE1, UIMC1, DVL2, ZDHHC14, PELP1, PDPK1, XPO6, TRIM68, UTP23,
CLIC3, ZNF529, CTDSP1, STAT2, SART3, EME1, HSPB2, TMEM70, TMEM170A, CDR2L, CRK, FNTA, PRR14, DOLK, EIF2B5, CUTC, TICAM1, RAMACL, UBOX5, TEX2, TROAP, RPUSD1, TSPAN5, MAP7D3, PODNL1,
RABGAP1, BRD8, TRPC4AP, SMIM26, FLCN, PDPR, PMPCA, CNOT2, METAP1, WDR3, MAGEC1, METTL1, ZNF467, CTSL, ZNF83, ALG14, ATG4B, MEX3A, CCDC32, AP3M1, GDF15, DTD1, MOAP1, SHC2, OPA3,
MOCS1, SKA1, ACIN1, DDX17, SUPT7L, PTCD3, DNAJC9, PPP3CA, SP2, SMIM3, GSTT2, CDKN2C, ADAM12, VAMP5, SYNGAP1, ZYX, SUPT4H1, USP39, RHBDL3, PPP2R5D, DIAPH3, DNAAF2, GPBP1, CNEP1R1, SLC27A1

Set: BD-96-HO33_10uM
Dose=10uM, 3-(4-Chloro-benzenesulfonyl)-1-(3,4-dimethyl-phenyl)-imidazolidine-2,4-dione, Known Chymase inhibitor targeting CMA1 (Novartis, 10407325)
Link: https://pubchem.ncbi.nlm.nih.gov/compound/10407325
